Organism: Homo sapiens
Source: Harmonizome dataset LINCS L1000 CMAP Chemical Perturbation Consensus Signatures
Set type: small molecule perturbation
Association: gene-small molecule associations by differential expression of gene following small molecule perturbation
Measurement: gene expression by L1000 assay

Increased expression (9):
- TBC1D31 (TBC1 domain family member 31)
- PSMD9 (proteasome 26S subunit, non-ATPase 9)
- TSPYL1 (TSPY like 1)
- SNHG32 (small nucleolar RNA host gene 32)
- LMO2 (LIM domain only 2)
- PFKL (phosphofructokinase, liver type)
- GATD3 (glutamine amidotransferase class 1 domain containing 3)
- TESPA1 (thymocyte expressed, positive selection associated 1)
- ALDOA (aldolase, fructose-bisphosphate A)

Decreased expression (17):
- TOPBP1 (DNA topoisomerase II binding protein 1)
- METRN (meteorin, glial cell differentiation regulator)
- DIPK1A (divergent protein kinase domain 1A)
- TRIM2 (tripartite motif containing 2)
- CHMP4A (charged multivesicular body protein 4A)
- TUBA1A (tubulin alpha 1a)
- IFNA4 (interferon alpha 4)
- XIC (X chromosome inactivation center)
- PLCB4 (phospholipase C beta 4)
- KCNH2 (potassium voltage-gated channel subfamily H member 2)
- PARK7 (Parkinsonism associated deglycase)
- CIAO2B (cytosolic iron-sulfur assembly component 2B)
- FSCN3 (fascin actin-bundling protein 3)
- FIS1 (fission, mitochondrial 1)
- PDE4A (phosphodiesterase 4A)
- THNSL2 (threonine synthase like 2)
- IFNA16 (interferon alpha 16)

Gene list: BRD-K61065740
